Organism: Mus musculus
Source: Enrichr library RNAseq Automatic GEO Signatures Mouse
Set type: genes differentially expressed between conditions of a GEO RNA-seq study

Up-regulated or higher (250):
1110038F14Rik, 1700048O20Rik, 4833420G17Rik, 4921524J17Rik, 4933427D14Rik, Acsm3, Actr6, Adam8, Adamts16, Agbl2, Agt, Agtr2, Ahcyl, AI429214, AI597479, Alas2, Aldh1a1, Mak, Angpt1, Ankrd16, Anxa13, Ap1s2, Ap1s3, Apobec3, Arglu1,
Arhgef37, Armcx3, Atp10a, B430203G13Rik, Bbof1, Bche, C4bp, Ca8, Calcrl, Ccdc85a, Ccne1, Cd1d2, Cdc34b, Cdo1, Cenpi, Cenpp, Cep55, Cep70, Cep95, Cfap206, Cfap210, Chek1, Chn1, Cib2, Cip2a,
Clns1a, Cntf, Creb3l4, Ctsf, Ctss, Cul1, Dcun1d5, Dnai2, Dnase1l2, Dut, Eef2-ps2, Elf5, Emb, Epha7, Erhrt-ps, Esco1, Etaa1, Ethe1, Fam111a, Fbxo24, Flt3l, Foxj1, Ftcd, Fut2, G6pc2,
Gbp3, Gbp4, Gbp9, Gin1, Gins1, Gm10182, Gm10241, Gm13835, Gm14325, Gm14391, Gm14410, Gm14411, Gm14434, Gm15387, Gm15421, Gm15429, Gm15484, Gm16305, Gm20695, Gm21985, Gm28437, Gm3095, Gm3558, Gm37070, Gm37988,
Gm38393, Gm4540, Gm4631, Gm6206, Gm6612, Gm6710, Gm7125, Gm7666, Gm7899, Gm8276, Gpi-ps, Gsdmc2, Gsdmc3, Gsdmc4, H2ac10, H2ac8, Hapln1, Hapln3, Hba-a1, Hba-a2, Hbb-bs, Hbb-bt, Hddc3, Hmmr, Igf1,
Inip, Irgm1, Kcne5, Kcnj1, Klhl4, Krit1, Lipo3, Llph-ps2, Lrat, Sap25, Lum, Ly6c1, Lyrm9, Lyz2, Mad2l1, Magee2, Map4k3, Med4, Megf9, Minar2, Mis18bp1, Mllt10, Mpeg1, Mrgbp, Mrip-ps,
Naaa, Nipa2, Ormdl1, Ovgp1, Pamr1, Pcna-ps2, Pcsk2, Pdgfd, Phf6, Phgdh-ps1, Pkia, Pof1b, Pola1, Prickle4, Prkcq, Procr, Prrg1, Ptgr1, Raet1d, Rasef, Rbbp8, Rbm12b2, Rbm46, Rexo4, Rgs6,
Rgs7bp, Rnpc3, RP23-179K7.3, RP23-348F1.1, RP24-229E19.1, Rpl3, Rpl30-ps9, Rpl6l, Rpl9-ps4, Rps19-ps6, Rps3a3, Rtraf, S100a8, Sanbr, Scin, Scn1b, Septin3, Septin4, Siva1, Skap1, Slc26a7, Smc4, Sms-ps, Snapc1, Snx32,
Spaca6, Spns2, Srp19, Sumf2, Tafa2, Tank, Tbxas1, Tcirg1, Tektip1, Thoc2, Tmem230, Tmprss6, Trim5, Trpv5, Ttc14, Ttc21a, Ttc39a, Ttf1, Txnip, Tyms, Ube2l6, Ublcp1, Uhrf2, Upf3b, Vav3,
Blm, Wfdc15b, Ythdc2, Zfp1007, Zfp109, Zfp14, Zfp229, Zfp383, Zfp40, Zfp583, Zfp60, Zfp617, Zfp7, Zfp748, Zfp760, Zfp770, Zfp825, Zfp846, Zfp93, Zfp966, Zfp968, Zfp973, Zik1, Zranb1, Zup1

Down-regulated or lower (250):
1110032F04Rik, Aadac, Aadat, Abcc2, Abcg2, Ace, Acmsd, Acot4, Acss2, Acy1, Acy3, Adra2b, Adrm1b, Agxt2, Ahcy, Ak4, Akr1c21, Akr7a5, Aldh6a1, Aldob, Amacr, Amn, Anks4b, Dao, Aqp1,
Arxes2, Asb9, Asl, Aspa, Aspdh, Ass1, B3galt5, Baiap2l2, BC025446, Bhmt2, Bkgd, C130074G19Rik, C2, Ca12, Ca4, Calml4, Card14, Cbr1, Cdhr2, Cdk18, Cebpb, Cfb, Cgref1, Chdh, Cideb,
Cldn2, Cldn6, Clic6, Clrn3, Cndp1, Cndp2, Cryl1, Csad, Cubn, Cwc22, Cwc22rt1, Cwc22rt2, Cwc22rt4, Cwc22rt5, Cwc22rt6, Cwc22rt7, Cyba, Cyp2d26, Cyp2j13, Cyp2j5, Cyp4a10, Cyp4a31, Cyp51, Dab2, Dcst1,
Dcxr, Ddah1, Dgat2, Dhcr24, Dnajc22, Dqx1, Ehhadh, Entpd8, Eps8l1, Eps8l2, F10, Fads3, Fah, Fbp1, Fbp2, Fmo2, Fxyd2, Galnt11, Gas2, Gatm, Gcat, Gcnt1, Ghr, Gipc2, Gk,
Glyat, Glyctk, Gm2223, Gm4353, Gpd1, Gpm6a, Grina, Gss, Gsta2, Gsta5, Gstz1, H3c11, Haao, Habp2, Hacl1, Hao2, Hhip, Hnf1a, Hpn, Hsd17b2, Idh1, Ihh, Kcnj15, Keg1, Kif21a,
Klc4, Lactb2, Lgals12, Lrp2, Lrpap1, Lrrc4b, Mcur1, Mep1a, Mep1b, Misp3, Mogat2, Mpv17l, Myo15b, Myrf, Napsa, Nat8f1, Nceh1, Ndrg1, Neu1, Nherf1, Nherf4, Nlrp6, Osgin1, Pafah2, Palm3,
Pck1, Pcsk9, Pcx, Pdxk, Pdzk1, Pdzk1ip1, Ggt1, Pipox, Pkig, Pklr, Pls1, Ppt2, Prss53, Pter, Qprt, Rab11fip3, Rdh19, Rnf208, Rpl3-ps1, Sardh, Selenbp1, Sema3b, Serpina10, Serpinf2, Sfxn1,
Sgpp1, Shmt2, Slc13a3, Slc17a1, Slc17a3, Slc19a1, Slc1a1, Slc22a1, Slc22a12, Slc22a13, Slc22a19, Slc22a2, Slc22a27, Slc22a6, Slc22a8, Slc23a1, Slc23a3, Slc25a1, Slc25a10, Slc27a2, Slc2a2, Slc34a1, Slc37a4, Slc39a5, Slc3a1,
Slc44a4, Slc47a1, Slc51b, Slc52a3, Slc5a10, Slc5a8, Slc60a2a, Slc60a2c, Slc6a13, Slc6a18, Slc7a7, Slc7a9, Slco1a6, Smim24, Snx8, Sod3, Sord, Spp2, Sqle, Susd2, Susd3, Tcn2, Tfec, Tgm1, Thnsl2,
Tinag, Tkfc, Tlr1, Tmed2b, Tmem150a, Tmem174, Tmem176b, Tmem19, Tmem252, Tmem82, Tmt1b, Tnfrsf12a, Tprn, Tst, Ttc36, Ttc7, Uap1l1, Ugt1a2, Ugt1a6b, Ugt2b5, Unc5cl, Ush1c, Vil1, Xylb, Zdhhc9

Gene set: Hnf4A Nephron Lineage Kidney GSE112828 1
Study: GSE112828
